# C3orf52

Organism: Homo sapiens
Source: CM4AI KOLF21J CRISPRi Gene Perturbation Atlas, Harmonizome

Up-regulated genes (274):
CDX2, GTSF1, LGALS14, DPRX, GDPD3, EPCIP, ITGAD, FBLIM1, TEX35, EXOC3L1, TLR1, SPI1, GBX1, SH2D6, CPN2, BCL2L15, KLHL26, MORN5, CCDC90B, DNAAF19, FAM149B1, OOSP4A, PLOD2, TMEM232, OMA1,
C2orf72, SON, SAMD3, MAB21L3, IFI30, IGSF3, FAM43B, ACOD1, PNLDC1, CTPS2, CSAG3, UNC5CL, TMEM9, RIPPLY2, FGF8, OR2A1, TMPRSS15, AAMP, HUS1B, POLN, RNF17, GPX5, ZACN, DMRTB1, PPP2R5A,
ZP1, PLG, AKNAD1, ELAVL4, KLK5, KCNA2, ARHGAP36, NXNL1, MYL7, ADGRA2, EPS8L3, GJB2, DLX4, PPBP, PKN2, ZNF221, SRC, ANKRD55, DMBX1, CIDEA, SLC15A5, ARL14EPL, H4C12, CD226, LGI3,
LCN9, GBX2, SMIM7, SLC38A3, RAVER1, CIMAP1B, CNTF, TMEM47, C8orf74, CLEC4A, LRRC4, LEP, SPDYE12, MSMP, NPNT, PKHD1L1, GPR4, PIK3CA, GAPDHS, PLA2G5, CDHR2, SPAG8, TMEM215, SPAG6, PTP4A1,
CXCR6, PARP3, PRDM16, ZRANB3, PDF, EIF4E1B, PCDHGA1, UQCC1, CRH, TGM6, CBLIF, NAGPA, CYP2E1, APOL6, LIX1, GFAP, IRX1, RAD21L1, CHIT1, LDHC, CYP2C19, RAD51AP2, BMP3, FAM20C, ADTRP,
GUCY2C, TBX15, PDCD4, TCN1, MYZAP, GNG13, TAS2R13, PCDHGB4, RFX2, ARMC12, LMOD3, KCNJ2, SLC7A13, TNFRSF6B, METTL23, KLF10, STRC, ITGAL, TEX48, C1QTNF12, FAM131C, ROBO4, TREML1, HEATR9, PTPN20,
C2orf68, ATP13A2, COPZ2, DRC7, OTP, SLC51B, DERPC, OPRL1, SLC5A8, HDAC10, NPAP1, ANKRD2, HRH4, EXOSC6, SLC26A5, GCDH, TBC1D3L, SLC1A4, SP6, CCDC92, WWC2, VWA5A, ADAM7, ZNF280D, PYDC5,
DLL3, GJD2, ERFE, CYP24A1, FAM228A, CPA2, GP1BB, CABP4, COL7A1, PTPRH, RIIAD1, SIM1, CLN5, GSTT2, GLYATL3, RAB11FIP5, DARS2, ARL5C, NOTUM, TTLL3, CYSLTR1, TULP2, PPARD, CXCL11, C8orf48,
GYS2, AOC1, LY96, PCDHAC1, TMPRSS3, UTS2R, RSPO3, TAF7L, LPAR5, PDCL2, FGR, GRM1, PDCD1, SPINK1, GALR3, PCP2, WDR7, TPRG1, C5orf46, SDC3, TAPBPL, OPRK1, FAM177B, PIGZ, GATA5,
CCDC50, ZNF575, FBXL7, TMPRSS11A, BOD1, NMUR2, ACADL, NKPD1, PSG9, ZC3H12D, ZMYND15, CCER2, PHF24, BCKDK, ST6GALNAC2, OR56A3, PLA2G4B, CACNA1A, FBXL3, ZGLP1, TET1, TMEM190, KLHL6, ASB9, DDX54,
H2AC1, ERAS, GFI1B, FAM110B, GNAT3, NKX6-2, NOX3, P2RX3, ADSS2, HEMK1, HAMP, SMARCD2, MIOX, PRDM13, PUM3, IL21R, TBKBP1, ARL13A, TECRL, GRSF1, GALNT8, CPNE4, PASD1, MAP1LC3C
